Organism: Homo sapiens
Source: Harmonizome dataset LINCS L1000 CMAP Chemical Perturbation Consensus Signatures
Set type: small molecule perturbation
Association: gene-small molecule associations by differential expression of gene following small molecule perturbation
Measurement: gene expression by L1000 assay

Increased expression (1):
- E2F2 (E2F transcription factor 2)

Gene set: CID-5458317
